Organism: Homo sapiens
Source: Enrichr library LINCS L1000 Chem Pert Consensus Sigs
Set type: genes differentially expressed after treatment with a drug or compound
Resource: https://maayanlab.cloud/sigcom-lincs/#/Download

Up-regulated or higher (243):
PON2, SLC35A5, GTF2H5, HBB, CPA3, RAPGEF5, LACTB2, VRK2, CLEC11A, PLAT, THAP11, SLC15A2, JCHAIN, FA2H, FCGR3B, PKIA, RARRES2, RCHY1, NPY1R, PYCARD, EAF2, OSER1, GNAI1, STEAP1, RSAD2,
SEL1L3, KCNS3, TFPI2, BMP2, CXCL12, ITGAE, CLC, SRPX2, FLT3, CHI3L2, TM4SF1, HMOX1, TM2D1, SMURF2, DSG2, PLAC8, TNFRSF11B, GINS2, SLC1A1, CD9, TM6SF1, TAL1, MNAT1, FGF13, GID8,
YPEL5, TENT5C, PDLIM1, MAST4, AQP3, NVL, RNASE6, NUSAP1, CXCL2, FCER1A, CLDN7, SH3BP4, WNT5A, SORT1, XPO7, ANXA6, EGF, CLU, CTSS, EVI2A, GGH, SERPINI1, CENPU, RHOB, ARL3,
CYTL1, PRCP, NOX4, SELL, TNFAIP3, KDELR3, DUSP5, SNRPD3, ACSM3, STN1, PCCB, HGF, RBPMS, CITED2, GDF15, MS4A3, PPIF, ABHD5, SLC4A4, LTF, AKR7A2, DHRS7, ELANE, KRT18, CD69,
SORD, LMBRD1, SLC16A4, AGT, PRKACB, PCLAF, SELENBP1, EPCAM, TSPAN1, IFT27, ST3GAL5, DUSP11, EDEM1, DNAJC12, NAT1, PRIM1, GMFG, MYLIP, CCND2, FAR2, CCL20, ATP8A1, TCIM, HS3ST1, TEK,
RGS10, F2RL1, LXN, AGTR1, CSNK1E, SLC38A2, CYFIP2, PXDN, PIP, ADIRF, CEACAM5, SRGN, ENPP1, PTPN6, S100P, CXCL1, CRELD2, REPS2, RBKS, SPCS1, TMEM59, CLDN10, RPA3, CRK, PSMD4,
ANOS1, MAP7, ZFPM2, STAP2, GNG7, CHAC1, CXCL6, GALNT7, MNDA, FGFR4, DUSP2, THBD, HLF, CXCL3, NEBL, ARHGDIB, DCXR, CHN2, CD55, IL15, CNOT7, EAPP, TGIF1, MYL4, PPP1R3C,
ALOX5, REEP5, PTPRN2, LRRC17, GCA, MAT2B, MCM5, PDE4B, USP14, SERPINA1, EPYC, NAV3, ARPP19, CSRP1, CEACAM6, SPRR3, INHBA, PDE1A, TNFAIP6, TCN1, SPINK1, CAMK2N1, TMSB15A, CXCL8, TPBG,
RGS1, OAS1, MGST2, PXMP2, RALA, KRT19, CNN3, SPOCK1, TAF7, CCR2, LCN2, POLE2, GJA1, CHEK2, CCNE2, IFI27, VCAM1, TBXA2R, CYP4B1, TMEM100, GREM1, RTN1, SH3YL1, NID2, FCHO1,
TPK1, COBL, CRYM, PRDX2, NME5, TSPAN6, TPST2, NTRK2, DPP4, LBH, EFCAB14, PTPRD, TMEM47, SLC44A4, KCNJ16, RNASET2, PIP5K1B, DIPK1A

Down-regulated or lower (244):
CLTB, AKR1B10, ACSL1, TNFAIP2, RRBP1, TNS3, PTGDS, LGALS3, MAP3K4, SOX10, NBPF10, VTCN1, CRYBG1, MBOAT7, CERK, SHC1, KCNK12, GLS, SCRIB, FNBP1, PLEKHM1, NACC2, EDN3, FOXC1, ANO1,
TMX4, ACTN1, NPC1, RUBCN, FTH1, GCG, MTA1, PDE8A, REV3L, SLIT2, HOOK2, IGF1, STK25, FXYD6, CDA, PIKFYVE, DSP, G0S2, KLC1, CHST7, SREBF1, GSTP1, SLC7A1, MSX1, SYNM,
COL4A2, REG1B, KCNN4, NSMF, TUBB6, PYGB, TBC1D9B, TKTL1, FGFBP1, MINK1, ADA, GREB1, RGS13, GOLGA8A, MYH11, LAMA3, LSS, COL3A1, KIAA0513, ANKRD27, MLPH, SLC38A1, DVL3, CHORDC1, PTCH1,
CSTB, SNX1, ACKR1, FBLN1, ADGRE1, SULT1A1, F3, PI4KA, ACTG2, MYOF, ADIPOQ, AKR1C1, GPNMB, CEP70, PGGHG, NISCH, CILP, PRAME, LEF1, DMPK, SLC37A4, PLXNB1, IGFBP6, SERPINF1, FASN,
SULT1A2, PREP, AURKB, MAOB, COL6A2, IL18, CDC42BPB, ZNF318, COL5A2, STC2, APOD, DLD, PLXNA1, ATP1A1, CHI3L1, CCNL2, LGALS1, AKT1, ACACA, CPT1A, L1CAM, CHEK1, NRP1, JAG2, SEMA3C,
CUX1, PLA2G2A, SLC2A6, PNMA8A, JAG1, AOC3, TUBB2B, ANPEP, SCGB1D2, AKR1C2, PHLDA1, PLCB3, AUTS2, KRT17, GALNT2, NSG1, PFN2, CYP1A1, NPIPA1, PTP4A3, UBE3C, NINL, DYNC1H1, NDRG1, CFD,
LZTR1, MEIS2, PHIP, LMO3, LPP, DDR2, SCGB2A1, DUSP4, TGFBR3, CCL19, ITSN1, SRC, ZIC1, KTN1, TIMP1, PITX1, SLC27A3, TIMP3, RSRP1, PGAM1, PILRB, CIDEC, NOTCH1, COL6A1, PKM,
RARRES1, MPPED2, FLNA, IRS2, CYP26B1, TGM2, SCG2, DNAJB2, KRT14, FAM168B, IGF2BP3, IGHMBP2, COL18A1, TP53I3, SRD5A1, KRT5, E2F2, NCOR2, COL6A3, EIF4G1, ADARB1, FADS3, ITGA6, PRP4K, SCD,
IGFBP5, TUBB2A, PLIN1, TMCC1, LPIN1, TCF7L2, LAMB1, TRIM44, MECP2, ADM, CRISPLD2, CRKL, MIA, PAX5, SOAT1, LYRM2, MITF, FADS1, F13A1, COL15A1, MATN2, IRAK1, SOBP, ENTPD4, CYP1B1,
ABCC1, THSD7A, NFATC3, NPTX2, PSMD2, ST6GALNAC2, KIF14, ABCA1, ALDH1A2, NFE2L1, HNRNPA3, ACSL3, FAIM, PKP2, DMXL2, BRD4, ERBB4, TYR, IGFBP4

Gene list: JWH-015
